BF-12-AC65_0.01uM
Homo sapiens, Harmonizome dataset NIBR DRUG-seq U2OS MoA Box Gene Expression Profiles

Dose=0.01uM, ACAT Inhibitors (Novartis)

Set type: drug perturbation
Association: gene-drug perturbation associations by differential expression of gene following drug perturbation
Measurement: gene expression by RNA-seq

Increased expression (1):
- RPL14 (ribosomal protein L14)
